# ACOX1

Organism: Homo sapiens
Source: Harmonizome dataset CM4AI KOLF21J CRISPRi Gene Perturbation Atlas
Set type: gene perturbation
Association: gene-gene perturbation associations by differential expression of gene A following perturbation of gene B
Measurement: gene expression by RNA-seq

acyl-CoA oxidase 1, palmitoyl. The protein encoded by this gene is the first enzyme of the fatty acid beta-oxidation pathway, which catalyzes the desaturation of acyl-CoAs to 2-trans-enoyl-CoAs. It donates electrons directly to molecular oxygen, thereby producing hydrogen peroxide. Defects in this gene result in pseudoneonatal adrenoleukodystrophy, a disease that is characterized by accumulation of very long chain fatty acids. Alternatively spliced transcript variants encoding different isoforms have been identified. [provided by RefSeq, Jul 2008] (NCBI Entrez Gene Database, 51)

Increased expression (209):
CD8B ANKS4B ZNF492 GRM6 SCN10A GOLGA6C CLDN23 SAP25 TSKS RGPD5 PLCXD3 TMEM156 RPA4 CSPG4 PDZD7 SMIM31 CABCOCO1 NCCRP1 SNX31 LIMS1 CHP2 TCHP KCNIP3 LRRD1 ISCU
YY2 IL4I1 EQTN SPDYE17 HMGCLL1 HRH4 PCDHB6 DLL4 NUDT18 KLHL35 RAET1G TBX22 MYBPHL TMEM72 NCF1 SPINT3 CLEC19A TAL2 FLI1 SLC15A5 ARHGAP30 LILRB3 CNTNAP2 TMEM151A MRPL53
CXCL2 RXFP1 ENPEP OR52A5 SPINK4 ZNF232 MYRF GPR26 SPMIP11 SEPTIN11 NECTIN4 IRAG2 UNC93A OR2T8 SRGN FMO2 TBC1D3L IFIT1B MYOCOS DEPP1 MARCHF10 LIAT1 PNMA6F CPNE8-AS1 PRRT1B
SPDYE12 AKAIN1 IHO1 FNDC11 GARIN1A IGSF23 TNFSF8 CYLC2 FLT3LG C1orf167 OR11A1 QTMAN CATSPER3 THPO ISG15 POMC ACOT1 AWAT1 TPTE TBX3 BDKRB2 GPM6B LTB OR13H1 CNTRL
ARHGAP15 PPM1M CCR3 TBX6 IZUMO4 LST1 S100A14 THTPA QNG1 GCOM1 WFDC9 ADAM2 OAZ3 SLC6A12 MAB21L3 LYG1 EFCAB3 NXNL1 NUTM2B PDCD1 GBA3 GP1BB CISH CNTF OR56A3
OR56A4 NLRC5 CYS1 TRIM55 NKX6-2 CAPSL OTP C22orf31 ADRA2B TMEM165 GOLGA8R GCNT3 GSDMA TRIM7 SPHKAP ANKRD55 OPA1 EMP1 SPATA45 KCNN4 TEX19 PCDH12 GLO1 TRAPPC1 CHIT1
ITGAM LAMP5 STOML1 NLRP8 ASCL3 KRT72 AVP ICAM2 CD226 MYO16 GHRH CSNK2A3 METTL21C MYL7 RNF39 PFKFB1 LEP KCNU1 IL18R1 ACTR3 LANCL3 SMG9 OR14A16 ADAT3 PNOC
ITPKA CHAD OR6J1 LAMP3 PIK3R6 SNTN AGBL4 ALLC IFNK NPIPA7 ADRA1B FRMPD2 TGM2 SPAG5 APMAP SMARCD3 CDC42BPB AGAP9 CYSTM1 WTAP PTTG1 HSH2D OBI1 HEXD RHOH
NAMPT HSBP1 RASGEF1B ASXL2 ASPNAT PSME1 SLIRP CTCFL POPDC3

Decreased expression (115):
ILDR1 CYB561D1 SLC45A1 FSTL3 XKR5 VSTM4 TM6SF2 HAPLN1 TNN ACCS TMEM131L ALPL METTL27 MMAA XDH SLC5A10 FAM131A SULT1A3 FAM86B1 EML1 TDRD7 SLC10A4 MAP2K5 IKZF1 ADAT1
SYCE3 RFTN2 POU2F3 MS4A15 MGARP GABBR2 MIP TMEM121B CFAP157 EPRS1 SPATS2 GOLGA6L10 TMEM106C SLC2A4 BARX1 ZFP2 CCDC17 STRIT1 SOX21 DNAI2 ZNF10 FGD1 GPR162 INSYN2B DNAH11
ZC3H12B CFI TP63 NTF4 PKLR ZNF365 STAT5A GAGE10 IRGM PNP CERS3 TRAPPC13 GHR IP6K3 FAM76B C2orf81 TDRP KIAA0930 IPO5 DISP2 CD200R1 CLPSL2 FSTL1 LAMB1 PPARGC1B
PTPRF PHLDA1 SFXN5 EFEMP1 AK7 PHKA1 MBD6 LRRFIP1 SIAE METTL24 WDR5B TAC1 PCDHA9 NANOGP8 IGSF8 CDK16 RUNX2 PKIA OLFM2 SSBP4 YBEY TMTC1 PCDH18 DENND6B CDKL4
GVQW3 KLK14 OAF RAB15 TCF25 NRG1 SLBP SLC22A5 MFSD2B LIN28B LAG3 AUP1 ABCG1 FRMD6 TCF7L2
